Organism: Homo sapiens
Source: Enrichr library LINCS L1000 Chem Pert
Set type: genes differentially expressed after treatment with a drug or compound
Resource: https://clue.io/

Up-regulated or higher (90):
- A4GALT (alpha 1,4-galactosyltransferase (P1PK blood group))
- ABAT (4-aminobutyrate aminotransferase)
- ABCA1 (ATP binding cassette subfamily A member 1)
- ADRA1A (adrenoceptor alpha 1A)
- AGRN (agrin)
- AKAP8L (A-kinase anchoring protein 8 like)
- AKAP9 (A-kinase anchoring protein 9)
- ALDOB (aldolase, fructose-bisphosphate B)
- AMT (aminomethyltransferase)
- AMZ2 (archaelysin family metallopeptidase 2)
- ANK1 (ankyrin 1)
- ANKRD12 (ankyrin repeat domain 12)
- ASRGL1 (asparaginase and isoaspartyl peptidase 1)
- BSPRY (B-box and SPRY domain containing)
- BTN3A3 (butyrophilin subfamily 3 member A3)
- BTNL2 (butyrophilin like 2)
- C11ORF48
- C6orf62 (chromosome 6 open reading frame 62)
- CACFD1 (calcium channel flower domain containing 1)
- CBLL1 (Cbl proto-oncogene like 1)
- CCR3 (C-C motif chemokine receptor 3)
- CD81 (CD81 molecule)
- CDHR1 (cadherin related family member 1)
- CEP97 (centrosomal protein 97)
- CLEC16A (C-type lectin domain containing 16A)
- CLN3 (CLN3 lysosomal/endosomal transmembrane protein, battenin)
- CMAS (cytidine monophosphate N-acetylneuraminic acid synthetase)
- COMT (catechol-O-methyltransferase)
- CPNE6 (copine 6)
- CTF1 (cardiotrophin 1)
- DAP (death associated protein)
- DCAF11 (DDB1 and CUL4 associated factor 11)
- DDX18 (DEAD-box helicase 18)
- DDX60 (DExD/H-box helicase 60)
- DIAPH2-AS1 (DIAPH2 antisense RNA 1)
- DICER1 (dicer 1, ribonuclease III)
- DMAC2L (distal membrane arm assembly component 2 like)
- DOCK6 (dedicator of cytokinesis 6)
- DTL (denticleless E3 ubiquitin protein ligase adapter)
- DTX3 (deltex E3 ubiquitin ligase 3)
- EP300 (EP300 lysine acetyltransferase)
- ERG (ETS transcription factor ERG)
- ERLIN1 (ER lipid raft associated 1)
- ESR1 (estrogen receptor 1)
- FH (fumarate hydratase)
- FN1 (fibronectin 1)
- GAPDH (glyceraldehyde-3-phosphate dehydrogenase)
- GLOD4 (glyoxalase domain containing 4)
- GUF1 (GTP binding elongation factor GUF1)
- H2AC11 (H2A clustered histone 11)
- HADHA (hydroxyacyl-CoA dehydrogenase trifunctional multienzyme complex subunit alpha)
- HSP90B1 (heat shock protein 90 beta family member 1)
- HSPH1 (heat shock protein family H (Hsp110) member 1)
- IGHM (immunoglobulin heavy constant mu)
- IL17RC (interleukin 17 receptor C)
- INVS (inversin)
- ITGB3 (integrin subunit beta 3)
- KDM4C (lysine demethylase 4C)
- LOXL1 (lysyl oxidase like 1)
- MAGOHB (mago homolog B, exon junction complex subunit)
- MAPRE3 (microtubule associated protein RP/EB family member 3)
- MELK (maternal embryonic leucine zipper kinase)
- MLLT11 (MLLT11 transcription factor 7 cofactor)
- MPC2 (mitochondrial pyruvate carrier 2)
- NR0B1 (nuclear receptor subfamily 0 group B member 1)
- NR0B2 (nuclear receptor subfamily 0 group B member 2)
- NREP (neuronal regeneration related protein)
- PHGDH (phosphoglycerate dehydrogenase)
- PKP3 (plakophilin 3)
- PLS1 (plastin 1)
- PMAIP1 (phorbol-12-myristate-13-acetate-induced protein 1)
- PMM2 (phosphomannomutase 2)
- PODNL1 (podocan like 1)
- POLG2 (DNA polymerase gamma 2, accessory subunit)
- PTK2B (protein tyrosine kinase 2 beta)
- RBFOX1 (RNA binding fox-1 homolog 1)
- RGS9 (regulator of G protein signaling 9)
- RHOV (ras homolog family member V)
- RITA1 (RBPJ interacting and tubulin associated 1)
- RNF34 (ring finger protein 34)
- SLC27A3 (solute carrier family 27 member 3)
- SMC1A (structural maintenance of chromosomes 1A)
- SYNGR3 (synaptogyrin 3)
- TADA3 (transcriptional adaptor 3)
- TMCO1 (transmembrane and coiled-coil domains 1)
- TMEM258 (transmembrane protein 258)
- TMEM267 (transmembrane protein 267)
- UBE2L6 (ubiquitin conjugating enzyme E2 L6)
- WWOX (WW domain containing oxidoreductase)
- ZNF586 (zinc finger protein 586)

Down-regulated or lower (35):
- AKIRIN2-AS1
- PTPN21 (protein tyrosine phosphatase non-receptor type 21)
- LINC01565 (long independently transcribed non-coding RNA 1565)
- BAHCC1 (BAH domain and coiled-coil containing 1)
- CARMIL1 (capping protein regulator and myosin 1 linker 1)
- ASAP2 (ArfGAP with SH3 domain, ankyrin repeat and PH domain 2)
- GNAS (GNAS complex locus)
- CANX (calnexin)
- AOX1 (aldehyde oxidase 1)
- CDC14B (cell division cycle 14B)
- STAT5B (signal transducer and activator of transcription 5B)
- DAXX (death domain associated protein)
- EGFR (epidermal growth factor receptor)
- APMAP (adipocyte plasma membrane associated protein)
- ENPP1 (ectonucleotide pyrophosphatase/phosphodiesterase 1)
- HLA-DRA (major histocompatibility complex, class II, DR alpha)
- AKT1 (AKT serine/threonine kinase 1)
- APPBP2 (amyloid beta precursor protein binding protein 2)
- HLA-DMA (major histocompatibility complex, class II, DM alpha)
- ASMTL (acetylserotonin O-methyltransferase like)
- RADX (RPA1 related single stranded DNA binding protein, X-linked)
- TMEM230 (transmembrane protein 230)
- ATP2B1 (ATPase plasma membrane Ca2+ transporting 1)
- OXCT1 (3-oxoacid CoA-transferase 1)
- DAG1 (dystroglycan 1)
- AMDHD2 (amidohydrolase domain containing 2)
- ACAD8 (acyl-CoA dehydrogenase family member 8)
- CLCA2 (chloride channel accessory 2)
- CDKN2D (cyclin dependent kinase inhibitor 2D)
- LSM14A (LSM14A mRNA processing body assembly factor)
- CTSE (cathepsin E)
- TAF6 (TATA-box binding protein associated factor 6)
- COX7C (cytochrome c oxidase subunit 7C)
- CNOT4 (CCR4-NOT transcription complex subunit 4)
- PTPN1 (protein tyrosine phosphatase non-receptor type 1)

Set: CPC018 A375 6H-ch 55-10.0
